CPC006 A375 6H-curcumin-48.0
Homo sapiens, Enrichr library LINCS L1000 Chem Pert

Set type: genes differentially expressed after treatment with a drug or compound
Resource: https://clue.io/

Up-regulated or higher (64):
YME1L1 ITSN1 BRD3OS NSUN6 NR4A3 IGHMBP2 IVD NR0B1 PPP1R13L LAMA1 ARHGAP12 WSB1 TBC1D1 FOXC2 ACAA2 PRKCI KCND3 ALPK1 COPZ1 ID4 NR0B2 RELB ITPR1 NCR1 MRM1
NOX1 CFAP68 MYCBP2 DTX2 IL27RA ZBTB24 DICER1 PIH1D1 ABR WASHC3 ERO1A PTMA MLEC CPSF4 PCNA INTS9 TBC1D9B RAB3GAP1 PTPN21 ZNF821 DDX28 ZKSCAN4 ACD HSPA1L RGS9
TM9SF1 MARS1 TCTA PATJ PRAMEF11 YIPF1 ZNF329 HSP90B1 MLN CHAC1 HUNK HUS1 DVL1 IGHM

Down-regulated or lower (71):
- AMBN (ameloblastin)
- WASHC5 (WASH complex subunit 5)
- HADHB (hydroxyacyl-CoA dehydrogenase trifunctional multienzyme complex subunit beta)
- MUC1 (mucin 1, cell surface associated)
- ERG28 (ergosterol biosynthesis 28 homolog)
- PRKAR1B (protein kinase cAMP-dependent type I regulatory subunit beta)
- CASP6 (caspase 6)
- ADCY2 (adenylate cyclase 2)
- H2BC8 (H2B clustered histone 8)
- FDFT1 (farnesyl-diphosphate farnesyltransferase 1)
- FH (fumarate hydratase)
- ABCD2 (ATP binding cassette subfamily D member 2)
- SFN (stratifin)
- AQP1 (aquaporin 1 (Colton blood group))
- ABLIM1 (actin binding LIM protein 1)
- GAPVD1 (GTPase activating protein and VPS9 domains 1)
- ATG12 (autophagy related 12)
- FLOT1 (flotillin 1)
- HLA-DMA (major histocompatibility complex, class II, DM alpha)
- HDLBP (high density lipoprotein binding protein)
- DDR1 (discoidin domain receptor tyrosine kinase 1)
- ARHGAP25 (Rho GTPase activating protein 25)
- ARL4D (ARF like GTPase 4D)
- BHLHE40 (basic helix-loop-helix family member e40)
- ESPL1 (extra spindle pole bodies like 1, separase)
- ATXN7L1 (ataxin 7 like 1)
- DNAJB1 (DnaJ heat shock protein family (Hsp40) member B1)
- CCN2 (cellular communication network factor 2)
- EDNRB (endothelin receptor type B)
- DEPDC1 (DEP domain containing 1)
- CASKIN2 (CASK interacting protein 2)
- ALDH6A1 (aldehyde dehydrogenase 6 family member A1)
- CENPM (centromere protein M)
- CD55 (CD55 molecule (Cromer blood group))
- CALCB (calcitonin related polypeptide beta)
- BCAT1 (branched chain amino acid transaminase 1)
- DNAL4 (dynein axonemal light chain 4)
- ABCF1 (ATP binding cassette subfamily F member 1)
- PUM2 (pumilio RNA binding family member 2)
- CRB1 (crumbs cell polarity complex component 1)
- ACVRL1 (activin A receptor like type 1)
- DAB1 (DAB adaptor protein 1)
- ACO2 (aconitase 2)
- DCP1A (decapping mRNA 1A)
- ATF7IP (activating transcription factor 7 interacting protein)
- AQP4 (aquaporin 4)
- DEPDC5 (DEP domain containing 5, GATOR1 subcomplex subunit)
- PPP1R17 (protein phosphatase 1 regulatory subunit 17)
- CREBBP (CREB binding lysine acetyltransferase)
- AMACR (alpha-methylacyl-CoA racemase)
- ABCG1 (ATP binding cassette subfamily G member 1)
- CSH1 (chorionic somatomammotropin hormone 1)
- CSTF1 (cleavage stimulation factor subunit 1)
- AKR1C1 (aldo-keto reductase family 1 member C1)
- ATP2C1 (ATPase secretory pathway Ca2+ transporting 1)
- APPBP2 (amyloid beta precursor protein binding protein 2)
- ACVR2B (activin A receptor type 2B)
- COMP (cartilage oligomeric matrix protein)
- BLNK (B cell linker)
- CCDC33 (coiled-coil domain containing 33)
- CACNA1I (calcium voltage-gated channel subunit alpha1 I)
- PRKAR1A (protein kinase cAMP-dependent type I regulatory subunit alpha)
- CREBZF (CREB/ATF bZIP transcription factor)
- CROCC (ciliary rootlet coiled-coil, rootletin)
- CASP3 (caspase 3)
- RXYLT1 (ribitol xylosyltransferase 1)
- PSMD2 (proteasome 26S subunit ubiquitin receptor, non-ATPase 2)
- KIF14 (kinesin family member 14)
- ARID3B (AT-rich interaction domain 3B)
- NGRN (neugrin, neurite outgrowth associated)
- CCDC40 (coiled-coil domain 40 molecular ruler complex subunit)
